MGS858 Murine age30months heart calorie restricted v cont GSE11291
Mus musculus, Enrichr library SysMyo Muscle Gene Sets

Study: GSE11291
Set type: genes differentially expressed in disease samples or models against controls
Resource: http://sys-myo.rhcloud.com/

Down-regulated or lower (238):
Rasa1 Ptpa Bcam Slc25a23 Map1lc3a Blcap Hdgf L2hgdh Map7d1 Igsf3 Nudt8 Mul1 Sf1 Atg4d Tmcc2 Rab11fip5 Hs6st1 Zbtb35 Eef1a2 Mrpl36 Npepl1 Gga1 Cdc42ep1 Trim32 Pxylp1
Phyhip Mrps24 Lrsam1 Pdcd7 Ncdn Coq10a Macrod1 Git1 Zkscan3 Flii Tle5 Comt Alpk2 Atxn2 Synpo2l Ctdsp1 Alpl Phactr2 Syvn1 Abce1 Tasor2 Dis3l Rala Rad23b Slc15a4
Mars1 Ifrd2 B3galnt2 Manf Ilrun Nuak1 Meox2 Trrap Atf5 Cited4 Hk1 Myadml2 Gch1 Notch4 Arhgap35 Golga4 Pkdcc Vegfb Pygm Paqr4 Bambi Flnc Tnxb Alpk3 Ckap4
Kat2a Dvl1 Bysl Ets2 Sap30 Pdgfrb Ube3b Pnkd Arhgdia Dlgap4 G0s2 Ctdnep1 Phlda1 Bag6 Nrap Ppp1r37 Ipo4 Lppos Tesc Dcun1d5 Pcbp4 Rdh5 Fkbp8 Polr3a Mapre3
Ppp1r3b Mid1ip1 Map3k4 Ppm1b Gnai2 Lrp10 Gm9899 Isg20l2 Slc39a10 2310022B05Rik Usp18 Vamp2 Zdhhc9 Irx5 Cdc42ep3 Dnajb1 Ehbp1l1 Plxnd1 Mapkapk3 Creld2 Anks1 Mbtps2 Mrm1 Nkx2-5 Plekho1
Oasl2 Eif4enif1 Ubl7 Rdh13 Ralb Aplnr Irx4 1110002E22Rik Shb Slc25a36 Slc25a29 Selenow Mical3 Jup Frg1 Tgfb1 Gaa Tsc2 Srsf10 Hspb8 Dexi Ncln Furin Calcoco1 Srrt
Dync1h1 Eif2b5 Eif1b Josd2 Tbc1d10b Chac2 Pom121 Timm10 Hsf1 Cln6 AW112010 Adamtsl5 Shank3 Pcbp1 Tesk1 Dmwd Spns2 Snx17 Slc25a28 Carm1 Serpinh1 Scaf1 Dnajb2 Myh7b Rbm3
Bag3 Rnf31 Calr Ice1 Sipa1l2 Fam78a Snord104 Slc4a3 Btaf1 Cerk Hsph1 Pdk2 Tmem170b Card10 Wdr6 Reps1 Klhl4 Ttc17 Rrn3 Mavs Hdac9 Trim54 Leng1 Fam50a Elovl5
BC034090 Smarca4 Sox7 Gm15417 Ier3 Tmem150a Zhx2 R3hdm2 Nubpl Inpp5e Ahsa2 Enoph1 P4ha2 Nherf2 Hint2 Chtf8 Srf Myo18a Ccdc107 Gm20559 Mypn Psmd3 Entrep1 Pltp Bms1
Kcng2 Egln3 Opa3 Dmpk Sdhaf1 Gbp3 Mybpc2 Dtx3 Sf3b3 Zfp397 Msl1 Snapc1 Lemd2
